Organism: Mus musculus
Source: Enrichr library Ligand Perturbations from GEO
Set type: genes differentially expressed after treatment with a ligand
Resource: http://www.ncbi.nlm.nih.gov/geo/

Up-regulated or higher (373):
Bacc1, 1810044D09Rik, Aopep, 2900097C17RIK, Ackr4, Aco2, Actb, Actg1, Actr10, Actr3, Adcy2, Adgre1, Adh1, Agpat1, AI314034, AI506816, Ambra1, Ankzf1, Anxa2, Ap5s1, Apba2, Aph1a, Apln, Aqp4, Ar,
Arf5, Arfgap2, Atf4, Atp2a2, Atp7a, Aurkaip1, B4galt1, Banp, Basp1, BC026585, Bcl2a1d, Bscl2, Btg2, C5ar1, C78893, C79777, C80012, H2-T11-ps, Cant1, Capn6, Cat, Ccl4, Cd14, Cd4, Cd52,
Cd53, Cd63, Cd74, Cdk4, Cdkn1a, Cenpa, Chil3, Chrnd, Col9a2, Cox7c, Csprs, Cstb, Ctla2a, Ctnnd1, Ctss, Cxcl10, Cyba, Dbnl, Ddah2, Ddx56, Dennd2b, Dhrsx, Dlg1, Dnaaf10, Dnajb3,
Dolpp1, Drd4, Dusp1, Dynlt1a, Eef1a1, Efnb3, Eif4ebp2, Emp3, Eno1b, Erlin1, Esd, Eya3, Fkbpl, Fn1, Foxd2, Frat1, Fto, Gbp2, Gbp3, Gimap1, Git1, Rps18-ps6, Gm15772, Ftl1-ps2, Gm2a,
Rpl27a-ps4, Gm7367, Gng5, Gnl1, Gpr12, Gpr19, Gpr50, Gpx2, Grb7, Gss, Gtpbp2, H1f2, H2-Aa, H2-T13, H2-D1, H2-Eb1, H2-K1, H2-K2, H2-L, H2-M1, H2-M10.1, H2-Oa, H2-Q7, H2-Q8, H2af-ps2,
H2ac6, H3f3a, H3f3b, H3c11, H3c2, Hadh, Hbb-b1, Hbb-b2, Hbs1l, Hgs, Hif1a, Hira, H3c14, Hmgn1, Hmox1, Hopx, Hps1, Htr1d, Htr4, Htt, Id2, Ier2, Ifitm3, Ighv14-2, Igtp,
Iigp1, Il27ra, Ing4, Itgb2, Itpk1, Jtb, Klc2, Krtap5-1, Ldha, Lgals1, Lhb, Lilrb4a, Lipa, Litaf, Lmo1, LOC100044627, LOC100504882, LOC630855, LOC674800, Ly6c1, Ly6e, Ly6a, Madcam1, Magel2, Map2k3,
Mapk8ip1, Mcm10, Med22, Mef2d, Meltf, Mfsd1, Mis18bp1, Mlst8, Mpeg1, Ms4a1, Msrb1, Msx1, Mt2, Mthfs, Mtmr10, Mybpc3, Myl12a, Nav2, Ndufa7, Neurog1, Nfatc2ip, Nherf1, Nkiras2, Nomo1, Npc2,
Npm1, Nr1h2, Nt5dc3, Ntsr2, Oc90, Odf1, Or13e8, Or13j1, Or2h1b, Orc5, P2ry2, Pa2g4, Pabpc1, Pcdha12, Pcsk7, Pgd, Phf5a, Phf7, Pick1, Plin2, Plk3, Plp1, Pml, Pnp, Pofut2,
Polg, Pou2f3, Ppia, Ppp6r3, Prdx1, Prdx5, Psap, Psma2, Psma5, Psma6, Psma7, Psmb1, Psmb10, Psmb7, Psme2, Ptprcap, Ptx3, Rac1, Rac2, Rag1, Ranbp3, Rangap1, Rbx1, Rgs14, Rnf10,
Rnf141, Rorc, Rpl10, Rpl13, Rpl18, Rpl21, Rpl22l1, Rpl23a, Rpl27a, Rpl28, Rpl3, Rpl34, Rpl37a, Rpl41, Rpl5, Rpl6, Rpl7, Rpl7a, Rpl8, Rplp0, Rplp1, Rps11, Rps15a, Rps16-ps2, Rps2,
Rps23, Rps26, Rps27a, Rps27rt, Rps28, Rps3, Rps4x, Rps5, Rps6, Rps7, Rpsa-ps10, Rsu1, Runx2, Rxrg, S100a11, S100a4, S100a6, S1pr3, Sack1g, Samhd1, Sars1, Scamp1, Sec23ip, Septin9, Serpine1,
Sft2d1, Sftpb, Sgk1, Sh3bp1, Shkbp1, Siah1-ps1, Six2, Slc23a3, Slc25a5, Slc27a1, Slc30a1, Slc35b1, Slc6a13, Slfn4, Snrpb, Snx27, Sod1, Sox13, Spib, Spp1, Sprr2b, Sprr2g, Sprr2j-ps, Spry4, St6galnac2,
Stam, Stil, Sult1b1, Surf4, Syngr4, Syt5, Syt7, Taf1c, Tagln2, Tapbp, Tcf19, Tcp11, Tcta, Tfap2a, Tgfbi, Timm44, Timp1, Tm7sf2, Tmem176b, Tmem223, Tmem62, Tmsb4x, Tnfsf12, Tpt1, Tradd,
Traf2, Tshb, Tspo, Ttc39b, Txn1, Txnrd3, Tyrobp, U90926, Ubc, Ugt1a10, Utp3, Vapb, Vma12, Vmp1, Wdhd1, Wnt1, Ybx1, Ywhaz, Zfand2a, Zfp36l1, Zfp60, Znfx1, Zwint

Down-regulated or lower (227):
Selenbp1, Anxa6, Fth1, Serpina3n, Cebpd, Pea15a, Sparc, Lrp1, Pcgf2, Dynlrb1, Thy1, Npdc1, Abca2, Ldhb, Cfl1, Mtch1, Mapk8ip3, Lrg1, Bsg, Dynlt2a3, Tagln3, Tbl1x, Tnpo2, Tkt, Plekha7,
Cdr2l, Eef2, Dpp6, Mt1, Rnd2, A2m, Gtf2h4, Mobp, Erdr1x, Uchl1, Eef1a2, Ins1, Ndrg2, C4a, Cdc37, Ptgds, Kcna4, Ltb4r1, Gnb2, Trip6, Aldoa, Atp6v0c, Atxn7l3, Trh, Slc6a20b,
Tspan7, Arrb1, Ube2m, Gm9222, Usp5, Aatk, Hdac6, Slc27a4, Snx3, 2010010I01Rik, Mcpt1, Ptms, Cuedc2, Ndrg4, Ephb6, Gpx4, Adam28, Ndufa2, Prl3d1, Ckmt1, Wasf2, Map1lc3a, Trim11, Wbp2, Ttc3,
Ifitm10, Pigyl, Klk4, Pip5k1c, Scn1b, Hcn2, Pgf, Ndufb5, Tmem259, Pura, Mapre2, Sun2, Stk16, C1qc, Ctrb1, Hipk3, Ckb, Gorasp2, Dbndd2, Atp6v1e1, Traf5, Pi4k2a, Wdr83os, Mt3, Clu,
Mat2a, Orc6, Ywhab, Tle5, Eef1b2, Vsnl1, Csnk1g2, Bcar1, C1qa, Fxyd7, Tubb3, Syp, Dynll1, Dync1i1, Stmn3, Tubb3-ps1, Myl12b, Sdc4, Cplx1, Scd2, Gnai2, Eno2, Dnm1, Stk11, Hba-a1,
Sqstm1, A4galt, Ina, Pfkm, Hdac5, Med27, Agtrap, Prkar1b, Itgb1, Ift70b, Rtcb, Trp53inp2, Cst3, Ptdss2, Gng3, Mag, Zfp385a, Aldoart2, Atg16l1, Tuba1b, Igsf8, Timm13, Gspt2, Phxr1, Ctc1,
Srrt, Ap2m1, Stxbp1, Fahd1, Abhd14a, Hsp90b1, Paip2, Psmc5, Cplx2, Gatm, Ceacam2, Rpl19, Ptp4a3, Dync1h1, Sprr1b, Ctsd, Nelfe, Spock1, Atp1a2, Ndufb8, Gpd1, Nnat, Cd40, Agrn, Hdgfl1,
Tpi1, Gabarapl1, Tubb4a, Gm4983, Cyfip2, Tuba1a, Cops6, Snap25, Apod, Itih3, Chpf, Septin5, Pfn1, Pkp4, Trafd1, Resp18, Tsc22d4, 5430421N21RIK, Gzmb, Kdelr1, Nefh, Atp1a1, Chchd10, Padi2, Smndc1,
Tubb6, Fkbp8, Slc22a17, Ptpn21, Ncdn, Scd1, Dab1, Ca2, Aldoc, Sdf2, Adam17, Ddx5, Tubg1, Acot7, App, Rps12, Nacc2, Ache, Cd81, Ndufb2, Tuba1c, Gm2889, Eif1b, Cripto, Gapdh,
Pimreg, Stat4

Set: Calcitriol_mouse_Spinal cord tissue_GDS510_ligand:167
Study: GDS510
